CPC006 HT29 24H-BRD-K37865504-10.0
Homo sapiens, Enrichr library LINCS L1000 Chem Pert

Set type: genes differentially expressed after treatment with a drug or compound
Resource: https://clue.io/

Up-regulated or higher (168):
ZSCAN16, COL1A1, PVR, CARTPT, BAP1, JPT2, ZNF93, EIF2B3, COX5A, INPP5D, LCOR, CCL18, ABHD17B, PLXNA1, DSG2, CREBL2, ZZEF1, ACAA2, DYRK2, DNAJC7, PEA15, COPZ1, CUL5, ATP4A, BCKDHB,
HLTF, OGFOD1, HLF, PPARD, ILK, HERC6, NR2E3, ANXA11, EDEM3, GNL3LP1, ARHGAP28, B3GALT2, CENPS, DTNB, BCLAF1, E2F2, FKBP1A, TCF7, ARF4, XYLB, ATRAID, ARID1A, RBMX, CCDC106, ACTG1,
CD44, HTR5A, ZNF395, CREB1, AHSA1, SH3BP5, VAV3, EPOR, LAMB4, ATXN2L, CAPN9, HFE, ERG, BAHCC1, ZYX, INTS3, FGF5, ASXL2, MIR9-1HG, ARIH1, EPHA3, CLDN15, CTNNA1, GDI2, EDRF1,
APOE, RFX1, PLP1, RAD50, ITGB2, LPAL2, PPARG, POP4, RPL31, PIGB, DRAM1, GULP1, SLC38A7, DTX2, PRPF18, RFC5, CASP1, ASB9, ZNF512B, RPL37, TCERG1, AIMP2, PLEKHM1, SLC14A2, PPP1R14B,
GMDS, ERBB3, GAA, PTBP2, HSPG2, ARHGEF15, TMEM106C, LDLRAP1, PVALB, C6orf62, IL6ST, CUEDC1, ZNF287, DNASE1L1, HEBP1, CHRNA9, ADAP1, CYP2R1, CDC14B, IMPG1, HRC, ANKRA2, CDC14A, CHRNA4, NALF1,
NUDT21, AKR1B1, ZRSR2, PLGRKT, CLN8, HNRNPAB, CAT, HLA-B, UBE2J1, CTBP2, HTR3A, GCLC, ACSBG1, EMSY, PMM2, BMP10, ZNHIT1, NOTCH1, OR7C1, LINC00574, ELF5, RBM48, CUL3, ASMTL, AP1M2,
FAM149B1, ZSCAN12, SLC30A10, SNHG32, CAPZA2, CDC40, BNIP3, C1orf35, IFNW1, CYP51A1, ADAM17, PLXDC1, ABCC6, NRP2, CEP131, AHSG, BLTP1, HOMER2

Down-regulated or lower (153):
INF2, ELAVL4, HILPDA, NRIP3, ALDH18A1, ITPK1, KCNK5, CES3, NENF, SMNDC1, CLDN11, RECK, RBM6, ASAH1, COX11, CASP10, ODAD2, ARHGAP35, DUSP3, TM9SF1, NUS1P3, ANK2, STK17A, PSME2, ALX1,
RHOV, CHPT1, GRB14, RBM15B, DDB2, GINS1, ARID5B, CALU, CNOT4, SYPL1, ZWINT, TXNL4B, FLJ42627, CDC14A, ACTB, ANPEP, CLEC5A, GAP43, DHX9, ZNF862, CA4, HLA-DMB, BABAM2, MTCL1, PIP4K2B,
CRY2, EGFR, ZNF813, CASKIN2, AP3B1, TDRD3, C14orf93, COA1, PPFIBP2, KCND3, BBLN, CELA2B, CEP97, LDAH, CLPP, KIAA0485, HDAC6, COLGALT2, IFI44L, CD80, ELAC1, FAM135A, ING1, REEP5, ARTN,
ATP6V0A1, NOS3, RAB27A, ALDOA, HELZ, ADCY1, KIF14, PPIA, LRRC41, GTF2E2, BLK, ZNF586, DOP1A, CDC16, TMCO1, TP53BP1, KAT6A, MLF1, CCL5, MYL9, EID1, DDX3X, ACRV1, EPB41L1, BZW1,
ACTL7A, IGFBP1, IQGAP1, FOLH1, APPBP2, CLTC, WNT6, CD58, LAGE3, LSM14A, TM9SF3, COPS8, FOXA2, ABCC6, DDR2, HSPH1, PLCB3, FMO2, FKBP14, FLAD1, CHRNA5, CTRL, FXYD3, PHC1, KLHL35,
MELK, CSGALNACT2, EHMT1, DUT, CDK5R1, ATP5MJ, CALCRL, MAPKAPK2, ANO10, YRDC, CCL18, WASF3, LSR, CLEC4A, LOC100506162, DET1, EPM2A, CTAG2, NMT1, ALDH6A1, GNAS, AURKA, COPB2, DPF2, ADAMTS7,
CCL22, ATF4, TOPBP1
